Gene list: A549 PANOBINOSTAT 100NM 24H
Species: Homo sapiens
Database: Enrichr library Sciplex Drug Perturbation Signatures 2025
Set type: genes differentially expressed after treatment with a drug or compound
Resource: https://jaspar.elixir.no/

Up-regulated or higher (498):
DNAJA1, SLC35D4, PPIB, AP2A1, TMEM41B, SKAP2, FIRRM, EIF3I, CCSER2, RTN4, USP25, HMGCS1, CCDC47, FAM13B, DCBLD2, RABGAP1, SEPTIN10, OS9, NEK1, ARL6IP1, UBR3, SOAT1, RTN3, WSCD1, EIF4A3,
PLD3, IQGAP1, ZNF367, FRYL, THADA, MFSD8, RUVBL2, PICALM, RAPGEF2, DNAH12, CDPF1, PRUNE2, RPS5, CRK, SNX1, TEAD1, SCD, MICU1, MLLT3, LPIN1, COL26A1, KATNBL1, HECTD4, PPP1R13B, AQR,
RPL3L, INSIG1, PREPL, KIF5C, STRBP, YWHAG, CEACAM20, NUFIP2, HIF1A, TRAPPC9, GRB2, CSNK2A2, KLHL28, SLC2A3, SREBF1, DOCK4, SAP130, KMT2E, MUSK, MORF4L1, KMT2C, TANC2, ACSS2, ACSL3, KDM5B,
FBXW7, STC1, LRG1, SPAG9, LDLR, HYCC2, RNF138, SQSTM1, DNAH3, EIF5B, DHRS2, RND3, VMP1, IFT88, KAT6A, CLPTM1, GIPC1, DHX57, DNAJC1, H3-3B, NEMF, RANBP10, INPP4A, LMTK2, GOLGA4,
GDPD1, ALKBH5, TMTC3, ZHX3, SCARB1, MAP3K14, SEL1L, GABRB3, MINDY3, RSU1, CAVIN1, SUPT6H, SRFBP1, KNTC1, SAMD4B, ABTB2, AFTPH, TMTC2, KTN1, GOLT1A, HSP90AA1, ATP2B4, SERBP1, GNPDA1, GTF2A2,
RPS2, ZSWIM6, SCGB1D1, WWC2, VPS8, KLHL13, PEAK1, SUPT5H, GMDS, MAP2K1, LIMA1, PIKFYVE, ABHD18, LAMP1, UBL4A, RALGAPA2, BIRC3, NREP, ACACA, TYW1B, EML6, DLGAP3, HIBADH, COPE, EDA,
CCDC88A, PCLO, CHKA, VPS53, BCAP31, EXT1, SPIDR, TAC4, FLNA, CLCN3, CLEC16A, PLIN3, HSP90B1, CYTH3, PPM1E, H1-10, SPTAN1, RAB11FIP1, GIPR, ATP6V1A, HADHB, CRIM1, VCL, NR6A1, AKAP9,
TMEFF2, OTUD7A, ABCA7, TEX14, GOLGB1, ACSBG1, YWHAB, CGREF1, EIF3H, H2AC6, BICDL1, GRN, VPS13C, MARCHF6, NMT2, PARP16, ATF7IP2, PI4KA, TNFRSF10B, ITCH, BMP2K, SNX29, PRDX1, SSH2, NXN,
FRMD5, AFF4, AHR, DAAM1, MPP2, DENND4A, SELENOI, ATP6V0E1, ATG4B, WIPF2, CALM2, SRPK2, PTPN1, P4HB, MYCBP2, CORO1B, FDFT1, PTCD3, CCNYL1, CD59, TMEM135, PSEN1, PTEN, RLF, ATP6V1D,
CALU, SAMHD1, PLEKHB2, MRPL13, SETD3, H2BC5, TMEM245, UBE2B, MFSD12, RAB11A, CAMKMT, NCEH1, PIP5K1A, AMN1, ITPR2, ATP1A3, MAP2K3, AP2S1, AUTS2, H4C8, APLP2, KIDINS220, SLC16A3, ERP44, ALDOC,
USP15, RBBP6, STAT1, CYP4F2, ATP6AP2, PHB1, SORBS1, NR1H4, SECISBP2L, USP9X, GPRC5A, USP49, RNGTT, TOM1L2, SPATA17, PHF14, ORC4, DAD1, ROBO1, RAD51B, MYL6, TOR1AIP2, KHDRBS1, TANC1, CNKSR3,
H2AZ2, CORO1C, TM7SF2, ASCC2, ROCK2, TPM3, TRAPPC1, SEZ6L2, STK4, CALN1, CLASRP, CTSD, LYST, ATP1B1, NHERF1, RPLP2, RPL4, LUZP1, NSMCE2, PANK3, RIOK3, AAK1, MAP3K13, ZKSCAN1, ARMC9,
CERS6, CLU, NOSIP, ACTN4, TXNIP, ATP1B2, METAP2, ACBD3, WDR70, LPCAT3, COX6A1, RARS1, PSMD13, HERC4, SFMBT2, IDH1, KIF3A, ELL2, UBR4, IDI1, SLC38A1, HIP1, EXOC6B, ARIH1, ATP5F1B,
CTTNBP2NL, GDF11, RAB1A, LONP2, HM13, TMCO1, ZFP90, SETX, TENM1, TIMP2, KCNAB1, HYCC1, SERTAD2, PPP1R21, FOXK2, SMYD3, RNASE7, LMBR1, ENTREP2, OGDH, WDPCP, R3HCC1, COX7A2, RHOA, RNFT2,
USP32, TGM2, CPEB4, SBNO1, XPO6, SERPINB9, STYXL1, BMERB1, TANK, CALR, PNPLA2, GCLC, ABCB9, CADM1, KRT19, MAGT1, BABAM2, HIVEP3, RPLP1, COPA, USP8, TPR, ACLY, ACTG1, PITRM1,
UBAP2, HERC1, AREG, ARHGAP9, FBXL20, EEF2, DAGLB, DHCR24, GSTP1, EGFL7, ATAD1, RBM15, SDCCAG8, ZER1, FASN, SLC9A1, UBB, NPTN, SIRT2, NPC1, AP1G1, PCBP3, RHBDD2, BAZ2A, PTGES2,
RALGAPA1, TMPRSS9, GSK3B, BCAM, RERE, CPM, UBE2H, HMGCR, WASHC4, DNM3, COTL1, ACSL4, IL6ST, SBF2, AKAP13, SNAPC1, CLIC4, TRIM37, SERPINB1, GDE1, HELZ, UACA, TFPI2, MMAB, SLC38A2,
RPL28, ANXA1, DHCR7, RARB, STAT3, SERPINE1, JPT1, ATP6V0D1, PPM1G, MYO9A, ARHGAP12, VDAC2, TAOK3, EGLN3, ERBB4, ZBTB43, MBNL1, SYT1, CDC42SE2, PPFIA1, PLOD2, GMCL1, PCYOX1, USP53, SSBP2,
USP33, POLR2L, PKM, HLTF, CCN2, EIF2AK1, EAPP, RPL8, SFTPA2, TASP1, TXNRD1, CD81, SYT12, SLC25A21, ATP6V0A1, NEDD4L, GLS2, RHBDD1, MT2A, HSPA5, AHNAK2, FAM234A, SQLE, UBA1, LOC112694756,
OSBPL8, MACROD2, PEG10, RB1CC1, PELI1, TPI1, TMBIM6, RABEP1, KCNH7, ADIPOR2, JARID2, CD46, AFF1, CLTC, BSG, AGTPBP1, AP3S1, CSRP1, NME7, DYNC2H1, MARK3, MRNIP, TCN2

Down-regulated or lower (500):
ABCC1, ABCC2, ABCC3, ABCC4, ABLIM1, ABTB3, ACTN1, ADNP, AGO2, AGR2, AHNAK, AKAP12, AKR1B10, AKR1C1, AKR1C2, AKR1C3, ALCAM, ALDH1A1, ALDH3A1, ALDH3A2, ALDH3B1, ANAPC16, ANKRD17, ANP32A, ANP32B,
ANXA2, ANXA4, AOPEP, ARFGEF2, ARHGAP11B, ARHGAP24, ARHGAP42, ARHGEF28, ARID1B, ARID2, ARSL, ASAP1, ASH1L, ASPH, ASPM, ATAD2, ATAD2B, ATE1, ATIC, ATP2A2, ATRX, ATXN1, ATXN10, B4GALT5, BAIAP2L1,
BASP1, BAZ1B, BAZ2B, BICC1, BICD1, BMPR1A, BMPR1B, BPTF, BRCA1, BRIP1, C5, CA12, CACNA1D, CACNA2D1, CADPS2, CAMK2D, CAPN2, CBX5, CCND1, CCND3, CD109, CD44, CDK5RAP2, CDR2, CENPF,
CENPP, CEP112, CEP170, CHD3, CKAP4, CLIP1, CMIP, CNNM1, CNTLN, CNTN1, CNTNAP3B, COG7, COL4A5, COL5A2, CP, CPLX2, CREBBP, CRTC3, CSDE1, CSE1L, CSGALNACT1, CSTPP1, CTBP2, CTPS2, CTSL,
CUEDC1, CUL1, CUX1, CYP24A1, CYRIB, DAPK1, DENND5B, DGKD, DHDDS, DHRS3, DIAPH2, DIAPH3, DIP2B, DLG5, DNM1, DNMT3A, DOCK1, DOCK10, DOCK5, DPY19L1, DSG2, DST, DSTN, E2F3, ECPAS,
ECT2, EDN1, EFNA5, EGFR, EGLN1, EHBP1, EIF2AK2, EIF3A, EIF4B, ENO1, ENOSF1, EPB41L1, EPB41L4A, EPS8, ERC2, EVA1C, EXOC4, FADS2, FAF1, FAM107B, FANCC, FANCI, FBXL17, FBXO17, FCGBP,
FGA, FILIP1, FN1, FNDC3B, FOSL1, FOXK1, FRMD3, FYCO1, GALNT10, GALNT15, GAPDH, GBE1, GCLM, GCNT2, GCNT3, GEN1, GLIS3, GNAQ, GNB1, GNE, GOLM1, GOSR1, GPATCH8, GPC6, GPCPD1,
GPD2, GPHN, GPR135, GPX2, GRAMD1A, GRAMD1B, GSE1, GTF2I, GULP1, HACD2, HDAC8, HDGF, HECTD1, HECW1, HGD, HIPK2, HIPK3, HNF1A, HNRNPU, HNRNPUL1, HP1BP3, HSF1, IGF1R, IGF2BP1, IGF2BP3,
IGFBP4, IGSF1, IGSF11, IRS2, ITGB5, JMJD1C, JUP, KANK1, KANSL1, KAT6B, KDELR1, KIF11, KIF13A, KIF14, KIF21A, KIFC3, KLF3, KLHL5, KNL1, KPNB1, KRT18, KRT7, KRT8, KRT81, KYNU,
LAMB1, LAMC1, LARP1, LASP1, LCLAT1, LGALS12, LGR4, LHFPL2, LIMCH1, LIMD1, LIN52, LITAF, LPGAT1, LPP, LRMDA, LRP10, LRP8, LRRK2, LSM14A, LTBR, MACF1, MAML3, MAP1B, MAP3K20, MAP7,
MCM4, MCU, MDM2, MED13, MED13L, MEGF9, MELK, METTL16, METTL8, MGLL, MGST1, MISP, MKI67, MKLN1, MLLT10, MLPH, MORC4, MPG, MSI2, MSRB3, MTA3, MTHFD1L, MTUS1, MUC5AC, MUC5B,
MYADM, MYBBP1A, MYO10, MYO19, MYO1E, MYO5C, MYOF, NAMPT, NAP1L1, NCOA2, NCOA3, NCOR1, NEDD4, NF1, NFAT5, NFIA, NFIB, NHSL1, NINL, NOP58, NPAS2, NPRL3, NQO1, NR3C1, NRCAM,
NRG1, NRIP1, NRP1, NSD1, NSD2, NTN4, NUCKS1, NUP107, NUP210, PACS1, PAN3, PAPPA, PARD3, PARD3B, PATJ, PCDH9, PCDHB16, PCED1B, PCSK6, PDE10A, PDE3A, PDE4B, PDE4D, PDE7B, PDE8A,
PDIA3, PDIA4, PDIA6, PDLIM5, PDXK, PER2, PEX14, PHF21A, PHGDH, PHYKPL, PLA2G4A, PLAUR, PLCH1, PLD5, PLEKHA5, POC1B, PON2, PPP1R9A, PPP4R3A, PRC1, PRKCA, PRKDC, PROCR, PRR11, PRRC2B,
PSD3, PSMD11, PTBP1, PTGR1, PTMA, PTPN12, PTPRJ, PTPRM, PUM2, R3HDM1, RAB10, RAPH1, RARRES1, RBFOX3, RBL1, RBM39, RBM47, RBM6, RBPMS, REEP3, RICTOR, RIN2, RNF213, RNF217, RNF43,
RORA, RPH3AL, RPL30, RPS19, RPS8, RSPO3, S100A4, SCAF11, SCMH1, SENP6, SEPTIN9, SETBP1, SETD2, SGCD, SH3D19, SH3PXD2A, SHANK2, SIK3, SIPA1L3, SLC12A2, SLC22A3, SLC23A1, SLC35F3, SLC39A11, SLC3A2,
SLC7A11, SLC7A5, SLTM, SMAD2, SMAD3, SMAD6, SMARCC1, SMARCC2, SMC4, SMIM44, SMOX, SOCS6, SPATS2, SPATS2L, SPNS1, SPTBN1, SRC, ST3GAL2, ST6GAL2, STAT6, SUCLG2, SVIL, SYNE2, TACC1, TACC2,
TANGO6, TAOK1, TBC1D22A, TBC1D5, TBC1D8, TBL1XR1, TCF12, TET3, TFPI, TGIF1, THSD4, THSD7A, TLK1, TM4SF1, TM4SF20, TMCC1, TMED3, TMOD3, TMPO, TMPRSS4, TMSB10, TNFRSF1A, TNPO1, TNRC18, TNS3,
TOM1L1, TOP2A, TP53, TPD52, TPM2, TPM4, TRAF3, TRIM56, TSPAN14, TTC27, TTC28, TUBA1B, TUBB, UBE2E1, UBE2R2, UBTF, UGDH, UNK, URI1, USP3, USP34, UTP20, UTRN, VIM, WAC,
WDFY3, WDHD1, WDR43, WIPF1, WNK1, WWOX, WWTR1, XIAP, XPO1, XRCC5, YAP1, YBX3, YWHAE, ZBTB20, ZBTB38, ZFHX3, ZFR, ZFX, ZMYM2, ZMYND8, ZNF532, ZNF609, ZNF618, ZNRF3, ZRANB3
